Organism: Homo sapiens
Source: Harmonizome dataset DeepCoverMOA Drug Mechanisms of Action
Set type: drug perturbation
Association: gene-small molecule associations by differential expression of gene following small molecule perturbation
Measurement: protein expression by mass spectrometry

High expression (100):
TTC33, POLE4, ANKEF1, DISP2, TMEM62, NOTCH3, GRAMD1A, SH3BP5, ACTN4, CENPL, RGN, SMPD1, MAGEF1, STARD13, COMMD9, ZFP37, SNAPIN, COA5, MAZ, ODF2L, MTERF2, ZNF564, SMAP1, ARG2, R3HCC1,
CCDC170, TWSG1, TSSC4, BAD, HACD2, WDR19, FAM117A, THAP11, HIF1A, ANTXR2, FKBP7, MT1X, KDM4D, AXIN2, DCAF12, PITX1, CEP63, ZFP90, AZIN1, GPBP1, LZTS1, NRIP1, LPIN2, ZNF623, CECR2,
ACD, DNAH9, PIMREG, TMT1A, ZFP1, SPIDR, HNRNPA1, ARHGEF39, PIGL, TSR2, FAT2, PDZD11, GTF2A1, NKAPD1, SCNM1, C9orf40, PIP5K1C, TMEM39A, METTL8, FERRY3, VSNL1, DDA1, SP140L, TRIM37, METTL9,
GATA2, PUM2, ZNF91, PDLIM3, IQCE, RAC3, IQGAP2, C5orf34, TBC1D16, ZNF268, PER2, RARG, GINS4, KLK7, ITGB8, GLRX2, SGSM3, GABPB2, SLC38A7, HFE, HPCAL4, RPUSD1, MAD2L2, AIF1L, LRRC8B

Low expression (100):
KMT2B PTPRB ZNF624 NR1D2 MYH3 EPB41L1 TTLL4 CARD8 DMD RPL26 ZNF189 APOBEC3G TSPAN3 ZNF160 CKM ACTN3 PAH MIB2 REXO5 CD63 FTL PHLPP2 ZDHHC9 XRCC2 RBM42
NRXN3 UBAP1 TNFRSF10D PIP SLC25A37 KLF13 SBNO2 PLPP3 QPCTL APOB DNAAF3 DUSP7 RPP25 NDFIP2 SEPTIN4 PES1 RBM47 TRAF3IP2 CAV2 SOX13 TNFRSF12A H2AC21 TMEM160 TP73 FTH1
RNF149 ZFP30 PFN2 SAMD8 ZNF696 HLA-B CR2 GNAZ POLK EGFL7 SLC66A2 ABCD1 ZC3H10 C1QTNF3 DCAF5 ABCC9 DENND3 TMEM59 MDM4 KCTD17 DUSP5 TMCO1 GAPDH UBE2G2 LRRK2
IGFBP5 RPL23 TBC1D14 TFAP2E NCOA4 AURKAIP1 TRANK1 N4BP2L2 EZR PPP3CB LRRC45 JAGN1 EVL TRAF4 SLC39A7 H2BC18 KCTD1 CCAR2 R3HDM2 COL17A1 ATP13A2 CELSR2 ABCA3 ABCF1 CCND3

Gene list: 4-Methoxybenzoic acid
Link: https://pubchem.ncbi.nlm.nih.gov/compound/7478
